# Pias-Like Coactivator Zmiz1 Coregulates GSE66145 3

Organism: Mus musculus
Source: Enrichr library RNAseq Automatic GEO Signatures Mouse
Set type: genes differentially expressed between conditions of a GEO RNA-seq study

Up-regulated or higher (250):
Frat2 Desi1 Hs6st1 Metrn Csrp1 Macir Myc Tmem151b Tmem158 Elavl4 Gart Ppp2cb Sytl2 Dnajc3 Mitf Snd1 Slit1 Mettl1 Nars1 Ccdc134 Mlec Antxr1 Nolc1 Spsb4 Eaf1
Sec61g Stt3a Cars1 Abce1 Ier5 Rdh10 Tars1 Cbfa2t3 Eif4a1 Srsf1 Spcs3 Nwd1 Ero1b Rrm2 Sumo3 Zdhhc14 Slc25a15 Bmp2k Hspa5 Surf4 Manf H2-T22 Tnfrsf8 Idi1 Pou2af1
Wfs1 Gsr Tmed2 Rabggtb Etv5 Hdlbp Pon2 Rad51 Srm Ly6d Cdv3 Dmwd Cdc25a St3gal2 Gpt2 Rpn2 Phgdh Pakap Atp2a2 Sel1l Tmem50b Notch1 Cx3cr1 Mthfd2 Trip13
Prkaa2 Iqsec1 Samsn1 Tnk2 Stra6 Hspa9 Nucb1 Creld2 Usp1 H2-T27 Bzw2 Slc35b4 Xbp1 Slc39a7 Sec24d Eif4g1 Rnf157 Uap1 Ranbp1 Septin11 Tpm4 Dut Adamts3 Trib2 Mcu
Aars1 Pdia3 Ephb6 Slco3a1 Gm10177 Ccnd3 Fabp5 Sac3d1 Ets2 Ctsl H2-T10 Arcn1 Ppa1 Ivns1abp Il12rb2 2610318N02Rik Dynlt1f Vars1 Mybl2 Iars1 Alg12 Fam174a Dtx1 Sapcd2 Ssr3
Snu13 Aldh1b1 Foxk2 Bcat1 H2-T13 Lrp8 Slc7a1 Nfkbie Palm Tmed9 Serbp1 Morf4l2 Calr Fam217a Slc3a2 Slc11a2 Ptcra Serp1 Nck2 Gars1 Tk1 Txndc5 Cdk2ap2 Chdh Mthfd1
Psat1 Rras2 Sec61b Magt1 Hmgb3 Selenos Pik3r5 Oat Cox6a2 Ctps1 Herpud1 Arhgef10 Mia2 Ccr8 Pitpnm2 Xrcc6 Asns Plpp3 Tmcc3 Sytl3 Sars1 Birc5 Pdia4 Trgc1 Ace
Eif2s2 Fstl3 Ssr1 Pnn Gzma Rpl36al Mettl6 Stc1 Lmo4 Slc35b1 Rcc2 Ahnak Zmiz1 Slc35f2 Ptprf Mars1 Hsp90b1 Sdf2l1 Pdia6 Dnajb11 Gpr174 Il7r Cad Arhgef10l Notch3
Ide Yars1 Il17rb Edem1 Rangap1 Dennd2d Dact1 Nme1 Fkbp5 Rag1 H2-T3 Btg1 Rpn1 Mvd Ncald Trappc6b Gm12253 Aars2 Derl3 Them6 Hspa13 Trabd Txndc11 Pprc1 Nop58
Camkk1 Hsp90ab1 Slc7a5 Aldh18a1 Hyou1 Shmt2 Prps2 Egln3 Sap30l P2rx1 Shmt1 Rpl10 P4hb Rag2 Stom Pag1 Neto2 Ddost Canx Atf4 Bet1 Sec61a1 Homer1 Nop56 Creb3l2

Down-regulated or lower (250):
Lrrc1, Eipr1, Ly75, Renbp, H2-Oa, Cdip1, Rere, Sestd1, Kcnf1, Cacna1c, H1f0, Cd7, Abi1, Marchf8, Greb1, Ndrg3, Jup, Slfn2, Erc1, Adamts20, H2-Q1, Trim26, Adgrg1, Tob1, Abtb1,
Bcl6, Wdfy2, Sppl2a, Id3, Abcc5, Pdk1, Abcc1, Ssbp2, Hdac5, Slc28a2b, Gpat3, Prmt2ip, Ighm, Rora, Ctnnd1, Fas, Adk, B4galt1, Tes3-ps, S1pr4, Cnot2, Cacna1b, Npnt, Klf17, Ldlrap1,
Scml4, Mtus2, Tcp11l2, Aak1, Sufu, Plaat3, Fbxl12, Ctsa, Dnaaf5, Sesn3, Ptgr2, Btg2, Ern1, Cdk17, Slit3, Sema7a, Plekha8, Ptk2b, Ppm1l, Tmem229b, Mboat1, Eno3, Wdr12, H2-Eb2, Ly6c2,
Tead1, Armh4, Ccng2, Pnpla7, Serinc3, Lcp1, Scrn1, Klhl6, Gm8815, Nsg2, Grhl3, Greb1l, Miga1, Raph1, Ak4, Ctse, Sh3bgrl2, Ltb, Zfyve28, Pten, Alox5ap, Tecpr1, Ighd, Nr6a1, Ip6k2,
Slc7a7, Slc49a4, Gm3086, H2-Q7, Erich1, Plxnb2, Cep170b, Ivd, Kcnh2, Ppp1r13b, Pbxip1, Eeig1, Extl3, Sema4b, Ms4a6b, Cd96, Lamp2, Tmem140, Anxa7, Slc44a1, Prune1, Plac8, Camk4, Sdc4, Atosa,
Prickle1, Gramd2b, Cytip, Sema4g, Fam78a, Ift80, Lypd6b, Themis, Arhgap15, Arhgap21, Esyt2, Nipsnap1, Myo1f, Ly6c1, Satb1, Ngfr, Atf6, Klhl24, Eloa, Epsti1, Mxd4, Kremen1, Pecam1, Map1b, Gm6969,
Slc28a2, Znrf1, Pik3ip1, Tifa, Slc43a2, Zfp219, Ndrg2, Mettl27, Fbxl17, Cpq, Slc43a1, Tbxa2r, Gdpd3, Mapk10, Cox7a2l, Itgb4, Abcg1, Tent5c, Trpv2, Nr3c2, Nfatc2, Ttc38, Ube2h, Fbxo32, Ralgps1,
Lamc1, Selenop, Slc12a7, Itga4, Ikbke, Trim25, Tasp1, Kdm6b, Adar, Fmo1, Fbxl20, Slc15a2, Dap, Ppp3ca, Akap13, Mettl8, Ica1l, Stap1, P4ha2, Tspan32, Pdlim4, Inpp4b, Madd, Spock2, Ccr7,
Ahcyl2, Osbpl1a, Trp53inp1, Wdr59, Wdr81, Slc6a19, Fxyd5, Dnah9, Plat, Trac, Sema5a, Gpr155, Matk, Pdcd4, Sft2d2, Bambi-ps1, Prkd2, Pcyt1a, Ifngr1, Nlk, Bbc3, Gabarapl2, Itgam, Trmt9b, Clp1,
Dnajc15, Sesn1, Ybx2, Celf2, Txnip, Runx2, Ndrg1, Ptprj, Rapgef6, Slc16a1, Ldlrad4, Cd28, Mturn, Patj, Il6st, Glul, Ppm1e, Card6, Wdr6, Tec, Strip1, Jak1, Fut8, Cldn4, Mef2d

Study: GSE66145
